Genes Down-Regulated In Mbnl2 Binding Sites In Hippocampus From Myotonic Dystrophy 2 Patients Vs Healthy Controls GSE68890
Mus musculus, Enrichr library HDSigDB Mouse 2021

Study: GSE68890
Set type: gene signatures collected for Huntington's disease research
Resource: https://www.hdinhd.org/

Genes (73):
- Agt (angiotensinogen)
- Akap7 (A kinase anchor protein 7)
- Aldoc (aldolase C, fructose-bisphosphate)
- Als2 (alsin Rho guanine nucleotide exchange factor)
- Aqp3 (aquaporin 3)
- Arl15 (ADP-ribosylation factor-like 15)
- Ascc3 (activating signal cointegrator 1 complex subunit 3)
- Atg10 (autophagy related 10)
- Atp6v1h (ATPase, H+ transporting, lysosomal V1 subunit H)
- Capzb (capping actin protein of muscle Z-line subunit beta)
- Cct8 (chaperonin containing TCP1 subunit 8)
- Cd44 (CD44 antigen)
- Clec2f (C-type lectin domain family 2, member f)
- Clstn2 (calsyntenin 2)
- Coprs (coordinator of PRMT5, differentiation stimulator)
- Cops2 (COP9 signalosome subunit 2)
- Cspp1 (centrosome and spindle pole associated protein 1)
- Cxcl12 (C-X-C motif chemokine ligand 12)
- Dmwd (dystrophia myotonica-containing WD repeat motif)
- Dnajb6 (DnaJ heat shock protein family (Hsp40) member B6)
- Dusp6 (dual specificity phosphatase 6)
- Elfn1 (leucine rich repeat and fibronectin type III, extracellular 1)
- Elmo1 (engulfment and cell motility 1)
- Epha7 (Eph receptor A7)
- Gabra3 (gamma-aminobutyric acid type A receptor subunit alpha 3)
- Gfm2 (G elongation factor, mitochondrial 2)
- Hnrnph2 (heterogeneous nuclear ribonucleoprotein H2)
- Irf2bp1 (interferon regulatory factor 2 binding protein 1)
- Kcnd3 (potassium voltage-gated channel, Shal-related family, member 3)
- Kcnip2 (Kv channel-interacting protein 2)
- Kcnip4 (Kv channel interacting protein 4)
- Kcnk1 (potassium channel, subfamily K, member 1)
- Lrrn1 (leucine rich repeat protein 1, neuronal)
- Lsm4 (LSM4 homolog, U6 small nuclear RNA and mRNA degradation associated)
- Mcf2 (mcf.2 transforming sequence)
- Mical2 (microtubule associated monooxygenase, calponin and LIM domain containing 2)
- Micu2 (mitochondrial calcium uptake 2)
- Mylk (myosin, light polypeptide kinase)
- Nr2f6 (nuclear receptor subfamily 2, group F, member 6)
- Ogfod3 (2-oxoglutarate and iron-dependent oxygenase domain containing 3)
- Ogfrl1 (opioid growth factor receptor-like 1)
- Otud6b (OTU domain containing 6B)
- Pam (peptidylglycine alpha-amidating monooxygenase)
- Pax6 (paired box 6)
- Pcdh8 (protocadherin 8)
- Pcyox1 (prenylcysteine oxidase 1)
- Pdcd6 (programmed cell death 6)
- Peg3 (paternally expressed 3)
- Polr2a (polymerase (RNA) II (DNA directed) polypeptide A)
- Prkcg (protein kinase C, gamma)
- Psat1 (phosphoserine aminotransferase 1)
- Pygo2 (pygopus 2)
- Rad1 (RAD1 checkpoint DNA exonuclease)
- Rbx1 (ring-box 1)
- Rcor1 (REST corepressor 1)
- Rft1 (RFT1 homolog)
- Rps6ka6 (ribosomal protein S6 kinase A6)
- Sec22b (SEC22 homolog B, vesicle trafficking protein)
- Septin10 (septin 10)
- Smarca1 (SNF2 related chromatin remodeling ATPase 1)
- Sv2a (synaptic vesicle glycoprotein 2a)
- Syt16 (synaptotagmin XVI)
- Tbc1d32 (TBC1 domain family, member 32)
- Tc2n (tandem C2 domains, nuclear)
- Tiam1 (T cell lymphoma invasion and metastasis 1)
- Tmcc2 (transmembrane and coiled-coil domains 2)
- Trim59 (tripartite motif-containing 59)
- Tsg101 (tumor susceptibility gene 101)
- Ube2r2 (ubiquitin-conjugating enzyme E2R 2)
- Ubr7 (ubiquitin protein ligase E3 component n-recognin 7 (putative))
- Unc79 (unc-79 homolog)
- Vps26b (VPS26 retromer complex component B)
- Xrcc5 (X-ray repair complementing 5)
